CPC004 PC3 6H-zoxazolamine-10.0
Homo sapiens, Enrichr library LINCS L1000 Chem Pert

Set type: genes differentially expressed after treatment with a drug or compound
Resource: https://clue.io/

Up-regulated or higher (17):
RFX1 BAZ2A LOX CD86 TCF7 WDR26 EHD1 HLA-DRA ARL2BP DZIP1 TMEM230 CSHL1 ZWILCH BRAP APMAP C6orf62 NFX1

Down-regulated or lower (23):
GATA2, CAPG, DHDDS, DBP, CHN2, AURKA, CAB39, CNIH1, HEMK1, FXYD5, GCLC, ADGRL4, CYP4A11, TLCD3A, SKIC2, CSK, GRN, CHRNA3, RTRAF, LDAH, GRM2, ASAP3, SPEN
